# CRCGN016_MCF10A.TP53.M_24H:G02

Organism: Homo sapiens
Source: Harmonizome dataset Carcinogenome Chemical Perturbation Carcinogenicity Signatures
Set type: small molecule perturbation
Association: gene-small molecule perturbation associations by differential expression of gene following small molecule perturbation
Measurement: gene expression by L1000 assay

theophylline 33.99 um perturbation at 24 h in MCF10A.TP53.M (Carcinogenome)

Increased expression (24):
- MEF2C (myocyte enhancer factor 2C)
- SPAG4 (sperm associated antigen 4)
- MEST (mesoderm specific transcript)
- ADRB2 (adrenoceptor beta 2)
- ACAA1 (acetyl-CoA acyltransferase 1)
- PPOX (protoporphyrinogen oxidase)
- PKIG (cAMP-dependent protein kinase inhibitor gamma)
- SLC27A3 (solute carrier family 27 member 3)
- ZNF318 (zinc finger protein 318)
- COMP (cartilage oligomeric matrix protein)
- PMM2 (phosphomannomutase 2)
- CADM1 (cell adhesion molecule 1)
- BUB1B (BUB1 mitotic checkpoint serine/threonine kinase B)
- TXNL4B (thioredoxin like 4B)
- MPST (mercaptopyruvate sulfurtransferase)
- GARRE1 (granule associated Rac and RHOG effector 1)
- KLHDC3 (kelch domain containing 3)
- SLC6A8 (solute carrier family 6 member 8)
- ATG101 (autophagy related 101)
- THOC6 (THO complex subunit 6)
- CD19 (CD19 molecule)
- GFOD1 (Gfo/Idh/MocA-like oxidoreductase domain containing 1)
- MLST8 (MTOR associated protein MLST8)
- CIAO3 (cytosolic iron-sulfur assembly component 3)

Decreased expression (32):
UBE3C, TUBB6, TIMP1, MRPS7, NUP85, ATP5PD, TRAPPC3, REEP5, DSG2, JPT1, ANXA2, PPP2R5E, GOLT1B, S100A11, OXA1L, H3-3B, XPO7, SUMO4, BASP1, MRPL58, NUDT9, UBE2A, LRP10, LLGL2, SAP30BP,
LDHD, CD320, CEMIP2, ANKRD10, GRB2, VAT1, IGFBP7
